# Retnlb KO mouse GSE25640 sample 436

Organism: Mus musculus
Source: Enrichr library Gene Perturbations from GEO
Set type: genes differentially expressed after knockdown, knockout, mutation or overexpression of the named gene
Resource: http://www.ncbi.nlm.nih.gov/geo/

Up-regulated or higher (233):
1810010H24Rik, 2900001G08Rik, Aass, Acaa1b, Acot1, Acoxl, Actc1, Adgre4, Adrb3, AI451458, Aldh3a1, Amph, Ankrd63, Aox3, Ar, Asgr1, Atp6v1c2, Bambi, Bank1, Bbof1, BC018473, BC035044, Bex2, Bex4, Blk,
Bmp6, Bnipl, Ca8, Casq2, Cckar, Ccl5, Cd19, Cd2, Cd79a, Cd79b, Cd8b1, Cdh16, Ces1f, Ces2b, Cfap144, Cfap161, Chchd10, Chi3l1, Chia1, Chst8, Cidec, Ckmt2, Clec1b, Cntn1, Colgalt2,
Cox6a2, Cox7a1, Cox8b, Cpm, Crnde, Csrp3, Cst8, Cxcr5, Cyp1a1, Cyp2a5, Cyp4b1, Cytl1, Dnai3, Gpt, Dpep1, Drc12, DXErtd242e, Dynlrb2, Ear1, Ednrb, Elapor1, Erdr1x, Esm1, Fabp1, Fcmr,
Fgfbp1, Fibin, Fmo1, Fmo3, G0s2, Gata3, Gjb6, Glb1l2, Glb1l3, Gm14057, Gm19439, Gm3892, Gm3893, Gnmt, Gpat3, Gpr18, Gria1, Gsta2, Gstm1, Gzma, Gzmb, H2-Oa, H2-Ob, Hamp, Hc,
Hdc, Hepacam2, Higd1c, Hilpda, Hrc, Hspa1a, Hspa1b, Ifi213, Ifitm6, Igfbp3, Igfbp6, Igh-VJ558, Ighg2b, Ighv1-72, Igkv12-46, Igkv15-103, Igkv4-55, Igkv4-72, Igkv6-14, Igkv6-23, Igkv6-25, Igkv8-30, Igkv9-120, Iglc2, Iglc3,
Iglv1, Il1b, Inmt, Irs1, Irx2, Irx3, Irx5, Itih4, Jchain, Kcnj13, Klra3, Klra8, Klrd1, Krt23, Krt79, Ldhb, Lmod2, LOC433053, Lpar3, Lrat, Lrmda, Lrrn3, Ltb, Ly6d, Lypd2,
Mb, Mesp1, Mid1, Misp3, Mmp15, Ms4a1, Ms4a4d, Mybphl, Myh6, Myh7, Myl1, Myl3, Myl4, Myl7, Myoz2, Mzb1, Ndrg2, Nkg7, Nppa, Nr4a1, Nrn1, Nxpe3, Obscn, Pacrg, Pcolce2,
Pde8b, Plac9, Plcxd3, Plekhb1, Pln, Pon1, Pou2af1, Ppbp, Ppil6, Ppp1r14c, Prmt8, Rnf186, S100a8, S100a9, S100g, S1pr5, Scart1, Scube2, Sell, Sgpp2, Shisa2, Slc38a5, Slc7a10, Slco4c1, Sln,
Smad6, Smpx, Snhg11, Sord, Sox11, Spib, Srl, Stmnd1, Synm, Tcap, Tecrl, Tex11, Timmdc1, Tmcc2, Tmem163, Tmem254, Tmt1a2, Tnnc1, Tnni3, Tnxb, Tox3, Tppp, Tppp3, Treml4, Trgv3,
Tril, Tstd1, Ttc6, Tubb1, Txnrd3, Vipr2, Vnn3, Xlr3b

Down-regulated or lower (366):
Olfml2b, Birc5, Lrg1, Cks1b, Tnfrsf12a, Fscn1, Ckap2, Bora, Fcrl2, Mmp14, Tmem26, P3h1, Shcbp1, Cdk19, Sfrp2, Scara3, Bcl3, Sulf1, Pclaf, Penk, Zmynd15, 5830400J07Rik, Obp1a, Prrx2, Slc35a5,
Erln, Cspg4, Mki67, Cd248, Cap1, Fxyd4, Peg3, Islr, C1qc, Ptger4, Igf1, Cdkn3, Aurkb, Cd5l, Lmcd1, Sprr2a2, Cfi, Sfrp1, Cmah, Serpine1, Myc, C2, Col1a1, Fam167b, Ada,
Cxcl9, Tnc, Dnm3os, Racgap1, Ncapg2, Col15a1, Ccl8, Msln, Psrc1, Ect2, Rrm2, Ndc80, Cenpi, Pdgfrl, Cd59a, Mt1, Tcim, Map3k6, Sprr2a1, Gjb3, Actg2, Ccne2, Fkbp10, C3ar1, Mfap5,
E2f7, Gadd45g, Oaf, P2ry14, Il1r2, Pla1a, Ccnb1, Slurp1, AI256396, Reg3g, Mis18bp1, Nrcam, Snai1, P4ha3, Col5a3, Dkk2, Serpinb9b, Map2, Enpp1, Cemip, Thbs1, Wfdc18, Gm5879, Cd200r4, Ankrd34b,
Plk1, Ltbp2, Nnt, Fzd1, Lilrb4a, Col11a1, Ddias, Rfc4, Ttk, 1200016E24RIK, Cks2, Mlkl, Ecrg4, Aspn, Ccnb2, Nnat, Fstl1, Batf3, Mafb, Vwa1, Kif22, Aldh1l2, Fmod, Cxcl10, Itm2a,
Ccl9, 6030422H21Rik, Cyp7b1, H19, Fbln7, Malt1, Tmem45a, Nuf2, Pth1r, Tgm1, Cdk1, Mest, Diaph3, Dmp1, Col1a2, Lgals1, Htr2b, Pdgfc, Fbln2, Uhrf1, Ripk3, Ccl7, Kng1, Socs3, Atp8b1,
Cip2a, Adamts15, Cilp, S100a4, Mmp12, Prg4, Tnfrsf11b, Stil, Melk, Zfp423, Gins2, Ankrd37, Sfn, Spc25, Ms4a6d, Spc24, Fkbp5, Coxfa4l3, Myef2, Cers3, Cacnb3, Mup4, Gm2897, Kdelr3, Upk1b,
Mctp1, Gjb5, Megf11, LOC100504837, C1qtnf3, Serpina3m, 4930579G24Rik, Cdca8, Cd177, H2ac23, Clca1, Cenpq, Clspn, Ube2t, Msr1, Epha3, Gm13889, Spp1, Rad51, Pole, Espl1, Pisd-ps3, Tex52, Pkhd1, Ackr1,
Fap, Thbs4, Slc39a14, Fabp7, A730054J21Rik, Cd109, Tk1, Cdca5, Sgo2a, Mad2l1, Tfec, Tfpi2, Chil4, Lum, Adamts12, Plac8, Cldn4, Wdfy1, D17H6S56E-5, C1qtnf6, Depdc1a, Marchf3, Kntc1, 6720475J19Rik, Efcab7,
Lama1, Anln, Ccr1, Ctps1, Clec4n, Has2, Saa3, Dab2, Basp1, Prnd, Shisa4, Ube2c, Adamts4, Iqgap3, Mmp13, Chl1, Col7a1, Clu, Rad51ap1, Itgb6, Gpr176, Spag5, Grem1, Pdk4, 2010109K09Rik,
Ccne1, Timp1, Gm3579, Selp, Psat1, Ror2, Serpina3g, Zwilch, Tshz3, Kif20a, Sema3d, Gas2l3, Mdk, Pimreg, Tmem252, Ccl17, Gja4, Col18a1, Trip13, Dubr, Ncapg, Loxl3, Thbs2, Col5a1, Medag,
Cenpp, Sertad4, Ndrg1, Fam110d, Retnla, Pgf, Bdkrb1, Mmp19, Tubb2b, Itgbl1, Sbno2, Mybpc2, C1qa, Dbn1, Arg1, Ccdc80, Chodl, Serpine2, 1500009L16Rik, Cd300ld, Bub1, Brinp1, Sprr1a, Gda, Ccn4,
Mt2, Pappa2, Cthrc1, Pcdh7, Wfdc17, Col5a2, Ccl12, Adam12, 3110080E11Rik, Grp, Plcxd2, Chrna7, Lox, 5430402E10Rik, Cd300lf, Megf10, Ildr2, Rgs5, Fn1, Col8a1, Ccr5, Eda2r, Loxl2, Cdc6, Il6,
9530086O07Rik, Tent5b, Shc4, Npl, Prc1, S100a14, 5430404G13Rik, Hells, Crabp2, Gm14743, Frzb, Serpinb2, Rgs4, F7, Fxyd6, Plk4, Tmem37, Tyms, Serpina3n, Zbtb16, Mark1, Ccl2, Cdc20, Pbk, Gm3373,
Esco2, Fbn2, Angptl4, C1qb, Cep55, Ereg, Eln, D1Ertd564e, Clec5a, Ccna2, Fst, Ch25h, Pde4d, Kif11, Ackr3, Cenpe

Study: GSE25640
